14d BDZ
Rattus norvegicus, Enrichr library TG GATES 2020

Set type: genes differentially expressed in rat or human cells and tissues after a compound
Resource: https://toxico.nibiohn.go.jp/english/

Genes (109):
- Adh4 (alcohol dehydrogenase 4 (class II), pi polypeptide)
- Spmip11 (sperm microtubule inner protein 11)
- Slc16a13 (solute carrier family 16, member 13)
- Zfp207 (zinc finger protein 207)
- Ppp2r3a (protein phosphatase 2, regulatory subunit B'', alpha)
- Sbspon (somatomedin B and thrombospondin, type 1 domain containing)
- Phlda3 (pleckstrin homology-like domain, family A, member 3)
- Ugt2b1 (UDP glucuronosyltransferase 2 family, polypeptide B1)
- Acot2 (acyl-CoA thioesterase 2)
- Arhgef40 (Rho guanine nucleotide exchange factor 40)
- Cyp26a1 (cytochrome P450, family 26, subfamily a, polypeptide 1)
- Eci1 (enoyl-CoA delta isomerase 1)
- Baz1a (bromodomain adjacent to zinc finger domain, 1A)
- Usf3 (upstream transcription factor family member 3)
- Vwa8 (von Willebrand factor A domain containing 8)
- Ap1s2 (adaptor related protein complex 1 subunit sigma 2)
- Cyp4a1 (cytochrome P450, family 4, subfamily a, polypeptide 1)
- Ltbp4 (latent transforming growth factor beta binding protein 4)
- Fnip2 (folliculin interacting protein 2)
- Spag9 (sperm associated antigen 9)
- Zdhhc2 (zDHHC palmitoyltransferase 2)
- Aldh1a1 (aldehyde dehydrogenase 1 family, member A1)
- Apoa4 (apolipoprotein A4)
- LOC100912031 (uncharacterized LOC100912031)
- Atf5 (activating transcription factor 5)
- GM44505
- Aqp7 (aquaporin 7)
- Ehhadh (enoyl-CoA hydratase and 3-hydroxyacyl CoA dehydrogenase)
- Hsdl2 (hydroxysteroid dehydrogenase like 2)
- Tusc3 (tumor suppressor candidate 3)
- C1h19orf12 (similar to human chromosome 19 open reading frame 12)
- Crot (carnitine O-octanoyltransferase)
- Bdh2 (3-hydroxybutyrate dehydrogenase 2)
- Cyp2j4 (cytochrome P450, family 2, subfamily j, polypeptide 4)
- Ca2 (carbonic anhydrase 2)
- Glyatl2 (glycine-N-acyltransferase-like 2)
- Nsun4 (NOP2/Sun RNA methyltransferase 4)
- Ccnd1 (cyclin D1)
- Zwint (ZW10 interacting kinetochore protein)
- Pabpn1 (poly(A) binding protein, nuclear 1)
- Tkfc (triokinase and FMN cyclase)
- Hdc (histidine decarboxylase)
- GM14744
- Fabp5 (fatty acid binding protein 5)
- Nmt2 (N-myristoyltransferase 2)
- Cldn10 (claudin 10)
- LOC501038
- Acat1 (acetyl-CoA acetyltransferase 1)
- Akr7a3 (aldo-keto reductase family 7 member A3)
- Gsta3 (glutathione S-transferase alpha 3)
- Sugct (succinylCoA:glutarate-CoA transferase)
- Abcg8 (ATP binding cassette subfamily G member 8)
- Sltm (SAFB-like, transcription modulator)
- Ech1 (enoyl-CoA hydratase 1)
- Popdc2 (popeye domain cAMP effector 2)
- Cyfip2 (cytoplasmic FMR1 interacting protein 2)
- Slc1a3 (solute carrier family 1 member 3)
- Extl1 (exostosin-like glycosyltransferase 1)
- Pnisr (PNN interacting serine and arginine rich protein)
- Vnn1 (vanin 1)
- Cfd (complement factor D)
- Akap8l (A-kinase anchoring protein 8 like)
- Pld4 (phospholipase D family, member 4)
- Bbs2 (Bardet-Biedl syndrome 2)
- Kmt2a (lysine methyltransferase 2A)
- Agxt2 (alanine-glyoxylate aminotransferase 2)
- Ccnl2 (cyclin L2)
- Hibch (3-hydroxyisobutyryl-CoA hydrolase)
- Pklr (pyruvate kinase L/R)
- Bbs5 (Bardet-Biedl syndrome 5)
- Adh1c (alcohol dehydrogenase 1C (class I), gamma polypeptide)
- Ephx1 (epoxide hydrolase 1)
- Usp9x (ubiquitin specific peptidase 9, X-linked)
- Acmsd (aminocarboxymuconate semialdehyde decarboxylase)
- Albfm1 (albumin superfamily member 1)
- Dnajb6 (DnaJ heat shock protein family (Hsp40) member B6)
- Cybb (cytochrome b-245 beta chain)
- BCL2A1A
- Stac3 (SH3 and cysteine rich domain 3)
- Csnk2a1 (casein kinase 2 alpha 1)
- Ano7 (anoctamin 7)
- Aldh1b1 (aldehyde dehydrogenase 1 family, member B1)
- Decr1 (2,4-dienoyl-CoA reductase 1)
- Ltc4s (leukotriene C4 synthase)
- Hyal3 (hyaluronidase 3)
- Slc25a25 (solute carrier family 25 member 25)
- Actn1 (actinin, alpha 1)
- Decr2 (2,4-dienoyl-CoA reductase 2)
- Rbm39 (RNA binding motif protein 39)
- Panx1 (Pannexin 1)
- Bhlhe40 (basic helix-loop-helix family, member e40)
- Rassf4 (Ras association domain family member 4)
- Mcpt1 (mast cell protease 1)
- Rtn4ip1 (reticulon 4 interacting protein 1)
- Epcam (epithelial cell adhesion molecule)
- Eri2 (ERI1 exoribonuclease family member 2)
- Acyp2 (acylphosphatase 2)
- Aig1 (androgen-induced 1)
- Pex11a (peroxisomal biogenesis factor 11 alpha)
- Cd46 (CD46 molecule)
- Scd (stearoyl-CoA desaturase)
- LOC102555400
- Me1 (malic enzyme 1)
- Efna5 (ephrin A5)
- Crat (carnitine O-acetyltransferase)
- LOC102551251
- Mmd2 (monocyte to macrophage differentiation-associated 2)
- Jund (JunD proto-oncogene, AP-1 transcription factor subunit)
- Adgrg2 (adhesion G protein-coupled receptor G2)
